Gene set: CPC006 PC3 6H-su11652-10.0
Species: Homo sapiens
Database: Enrichr library LINCS L1000 Chem Pert
Set type: genes differentially expressed after treatment with a drug or compound
Resource: https://clue.io/

Up-regulated or higher (185):
IQCH, JUN, CAST, AP1S1, AKR1C3, COPS8, APMAP, EN1, ID4, DNMT1, WSB1, HUS1, PPP1R14B, ST3GAL6, HLA-DRA, NR4A2, NR2F6, LUM, TAF4, MTCL2, NPAS1, ARMC1, DNAJC6, ZNF79, PTMA,
KCNK5, IER3IP1, JPT2, TGM2, KCNA3, RNGTT, CA3, NQO2, APOE, PNLIPRP2, OGFRL1, CEP104, COL1A1, PRAMEF11, CALU, ZSCAN18, SFRP1, SYTL2, NPEPL1, TCF12, FOXC2, NCAPD2, PRR14, RFX1, MT1G,
PLPBP, ZNF148, ZWINT, MPZL1, AKAP13, NOTCH1, JMJD7, DCAF11, KLHL22, MEIS3P1, AGO2, FZD3, PVR, H2BC4, TBC1D1, GPR107, ITGB5, HNRNPA3, IGF2R, LAP3, RFC5, KIAA0894, HAVCR1, DTX2, NDUFS3,
EDA, ZXDC, HSPH1, CEP76, C11orf71, TLL2, PID1, NPM1, PKLR, TM9SF1, MELK, NOS3, OPRPN, BRD3OS, WNT7A, INTS9, TCP10L3, KCNQ2, IDUA, KCND3, TRIM44, AMOT, NBR1, ARHGAP19, NTRK2,
ARID5B, CCDC91, YIPF1, CLEC16A, TG, IFI44L, LMX1B, TAF1A, ZWILCH, NPTN, PRDM10, ZNHIT6, RPA1, CDC14B, HOMER2, CCND2, LAMC3, NR2E3, NRP1, NPHS1, DTNA, RARB, ATP2C1, PHKB, PLSCR2,
AVEN, ZKSCAN4, ZSWIM1, ZSCAN5A, SERPINB13, IPO7, REEP4, NPTX1, SLC38A7, DDX31, PNP, IGHM, ZSCAN2, SUB1, OR10J1, ARL8B, NCR3, IGHMBP2, CD44, ENPP1, ETF1, CDC14A, ITPR1, WSB2, PPFIBP2,
ZNF787, MAP2K2, HSPA1L, PMEPA1, KLKB1, ZXDB, AGPAT1, POU4F2, DYNLT3, IL22RA1, PRDM16, ITGB3, TAX1BP1, EPHX2, HSP90B1, HNRNPR, FBXO7, NOX4, HUNK, ICOS, RTN3, CLCNKB, NRXN2, NAV2, CYP2W1,
PTGDR, RREB1, IFNGR1, ZNHIT3, ATP6V0A1, KBTBD11, ITGB6, MSX1, CLIP1, DICER1

Down-regulated or lower (118):
ACSBG1 ADAMTS2 ADCY2 ADGRB3 AKR1C1 ALMS1 ALPL AMIGO2 AP1M2 ARF1 ASGR2 ATP6V1D ATXN7L1 AURKA B3GALT1 BABAM2 BAHD1 BBS4 BCAT1 BCAT2 BECN1 BFAR BHLHE40 BMP7 BTC
BUB1 C2 C2CD2 C9 CA4 CACNB1 CAPNS1 CAPRIN1 CASP2 CCN2 CD46 CD86 CDC14B CDC42 CDK1 CEBPE CENPS CEP85 CHN2 COMT CPNE6 CREBBP CRNN CTTN CUL4A
CYP2D6 DCTN3 DDOST DDR1 DENR DEPDC1 DEPDC5 DLEC1 DNAH3 EID1 ERN1 ESS2 ETHE1 EVA1B FAM114A2 FBXL6 FBXW4P1 FOXK2 FRMD8 FXYD6 GATD3 GCNT3 GNA14 GOLGA7 HCRTR2
HDAC6 HIF1AN HNRNPH2 HNRNPH3 HROB HSD17B12 IFNA2 INPP1 KDSR KIF14 LBR LYRM1 MAMLD1 MAPKAPK2 MTERF3 NCK2 NGRN NPC1 NR2C2 NRAS NUP133 OXCT1 PAFAH1B3 PGRMC1 PRKAR1B
PRR7 PTGDR2 PUM2 RNH1 SATB1 SEC61A2 SMNDC1 SNHG20 SNTB2 SPAG7 SQOR STAT5B TMCO1 TMEM248 TRIM2 TSPAN3 WASF3 YJU2
